Organism: Rattus norvegicus
Source: Enrichr library DrugMatrix
Set type: genes differentially expressed in rat or human cells and tissues after a compound
Resource: https://ntp.niehs.nih.gov/drugmatrix/

Up-regulated or higher (293):
Abcc3, Acaa2, Acadvl, Acat1, Actn2, Adamtsl4, Adh1c, Adora3, Adprs, Agl, Aifm1, Akap4, Akr1a1, Aldh6a1, Anapc11, Ankmy2, Anxa1, Apoo, Araf, Arf4, Arhgef7, Armc10, Atf3, Atp1b1, Atp5f1a,
Atp5f1c, Atp5mc1, Atp5mc3, Atp6v0b, Atp6v1c1, Bag3, Banf1, Bckdhb, Bhlhe41, Bnip3l, Btbd1, Bud31, C18h18orf32, C20h6orf136, Ca3, Calm3, Cavin2, Cavin3, Ccdc47, Ccl5, Ccnt2, Cd74, Cdk11bl1, Cdv3l1, Cidea,
Cipc, Cisd1, Clcn1, Clic2, Clp1, Clu, Coa5, Col5a1, Col6a1, Col6a3, Copz2, Cox14, Cox6a2, Cox8b, Cpd, Cpne3, Cpt1a, Cryab, Csde1, Ctnnal1, Cyp4b1, Dab2ip, Ddx6, Dgat2, Dusp2,
Dusp7, Dync1i2, Dync1li2, Eef1b2, Ehd4, Eif3a, Eif3g, Eif5, Esd, Etf1, Fam111a, Fcf1, Fhl1, Fitm2, Fth1, Fyttd1, Gabarap, Gatad2b, Gbe1, Gda, Glod5, Glul, Gnao1, Gnb1, Gpcpd1,
Gpx3, Gspt1, Gtf2h5, Hadh, Hadhb, Hand1, Hbs1l, Herpud1, Hhatl, Hip1, Hmga2, Hnrnpm, Hopx, Hrc, Hsbp1, Hspb6, Id3, Ifit2, Igfbp5, Igfbp6, Inhbe, Isg20l1, Itm2c, Jade1, Kcnt1,
Klf9, Kmt2b, Kmt5c, Lamb1, Larp4b, Ldb3, Lman1, Lmod2, LOC100125365, LOC120101643, LOC120102456, LOC690109, Ltbp4, Luc7l2, Maf1, Mag, Med1, Mef2a, Mfap5, Mgp, Micos10, Mllt6, Mrpl16, Mrpl21, Mrpl28,
Mrpl30, Mrpl42, Mrpl43, Mrpl53, Mrps12, Mrps23, Mrps35, Mrps9, Mtch2, Mxd4, Myadm, Mylk3, Myo9b, Mypn, Nap1l4, Napa, Ndufa3, Ndufa5, Ndufaf8, Ndufb11, Ndufb8, Ndufs2, Nedd4, Nfib, Ngdn,
Npc2, Nptxr, Nrbp2, Nrep, Pacc1, Pacsin3, Park7, Pcbp1, Pdk4, Pdlim3, Pdp1, Pecr, Per1, Pfdn1, Phb2, Pkig, Plac8, Plpp7, Pnpla2, Pole4, Polr2i, Ppa1, Ppp1ca, Ppp1r9b, Ppp2cb,
Prph, Psma4, Psmd2, Psmd3, Psmd4, Psmd6, Psme1, Ptpn11, Pts, Puf60, Pxdn, Pyroxd2, Rab4a, Ramp2, Rapgef5, Rarres2, Rbbp6, Rere, Retsat, Rhot1, Rnf10, Rock2, Rpp14, Rps11, Rps20,
RT1-Da, S100a16, S100a4, Sar1b, Scn7a, Sdcbp, Sdhb, Sec11a, Selenof, Selenow, Serf2, Sert1, Sesn1, Sfr1, Sh3bgr, Slc25a30, Slc25a4, Slc6a18, Slc7a9, Sln, Snw1, Spink8, Sptbn1, Ssr2, Stat3,
Stmn1, Stmp1, Sub1, Suclg1, Dst, Sumo3, Sytl2, Tacr1, Tcf4, Tcp11l2, Thada, Tmem147, Tmem256, Tmem38a, Tnrc6a, Tns1, Tpm4, Trappc1, Trnt1, Tsc22d4, Tspan3, Ttn, Txn1, Txnip, Ube2b,
Ube2j2, Ube2z, Ubl3, Use1, Usp2, Vamp2, Vamp5, Vdac2, Vdac3, Vegfa, Vps29, Wbp2, Wdr83os, Wls, Ybx3, Zdhhc4, Zfand6, Zfp330

Down-regulated or lower (307):
Shmt2, Tagln, Rps17, Ccn3, Bckdk, Col5a3, Cisd3, Immt, Mrps5, Pfkm, Rraga, Dusp3, Kcna2, Cycs, Rps6, C1h19orf81, Rpsa, Prdx2, Dusp8, Ndufv2, Rps7-ps20, Smyd2, Urod, Crym, Rrp7a,
Ntmt1, Fbxw5, Gja1, Alox15, Nr0b2, Cpt1b, Lamb2, Ckm, Smad5, Lrpprc, Alkbh3, Dhdds, Fbln5, Ndufb5, Pecam1, Nnt, Tmed9, Slc4a3, Lamp1, Ppfibp1, C1qbp, Pkdcc, Arl6ip5, Slc16a1, Katnbl1,
Sox18, Itgb1, Lamtor1, Loxl1, Cnn1, Smpd1, Slc35f5, Pgap6, Ndufb10, Chchd4, Itga8, Mybpc3, Sgcb, Pln, Flna, Ddit4l, Egln1, Asb8, Fhl2, Kank1, Rps15, Rrad, Prdx1, Stt3b, Casq1,
Acot13, Ppm1b, Itga7, Med25, Babam2, Gpc1, Pdk1, Gsta2, Dot1l, Gyg1, Rreb1, Jup, Ldha, Spcs3, Fabp4, Postn, G0s2, Psmc5, Atp6v1h, Hspb7, Acox1, Canx, Sec31a, Rbbp7, Cs,
Mfn1, Gclm, Bmal1, Dhrs7c, Nav1, Cox5a, Phospho1, Khk, Tarbp2, Atp5po, Myh11, Copg1, Crat, Pttg1ip, Atp5pb, Macrod1, Ankrd10, Mmp15, Cox7b, Snx3, Tln1, Txndc12, Sccpdh, Chmp5, Pdk2,
Git1, Slain2, Timm23, Ap2m1, Serpinh1, Xpo7, Strn4, Pkp2, Nek7, Mfn2, Tpt1, Atp5mf, Ptp4a3, Arhgap21, Rps19, Rbis, Ackr3, Adprhl1, Selenop, Rpl29, Rps8, Zfc3h1, Jtb, Anxa5, Igfbp3,
Abi1, Calm2, Fam53a, Myl3, Cox10, Acta2, Cav1, Zfp219, Pklr, Sulf2, Ccn2, Psma2, Lhfpl6, Mpc1, Inpp5a, Scn1b, Dnajc15, Cmc1, Dram2, Abcb10, Asic3, Dlat, Dsp, Strip1, Myh9,
Smtn, Slc25a3, Wdr12, Ghdc, Cd63, Got2, Ppp1cc, Dpp7, Dhrs11, Htra3, Tuba1b, Tnnt2, Pcsk6, Ndfip1, Chpt1, Rps5, Ppp1cb, Sugp2, Rmi1, Phlda1, Nus1, Egln3, Aoc3, Mlycd, Idh3g,
Rpl32, Dynll1, Alas1, Abhd8, Ibsp, Cdc42, Fmc1, Acads, Dcn, Serpini2, Rack1, Mif, Sparc, Pabir1, Miga2, Hk1, Mrpl27, Sparcl1, Casq2, Trim72, Fgf9, Fblim1, Mapk8ip1, Sod1, Ugp2,
Rpl6, Mrps7, Ephx2, Eln, Coq3, Ndufs6, Mtus1, Pgk1, Mpst, Ppif, Cbx6, Ergic1, Ppp1r3c, Coq7, Acta1, Ldhb, Rps10, Mavs, Zfp142, Slc25a20, Ndufb7, Cavin1, Hspb8, Slc12a7, Rps3a,
Srsf5, Ccng1, Rcan2, Acadl, Pde4dip, Plat, Retreg1, Cpt2, Sod2, Cd36, Kdelr1, Psmd12, Dstn, Lum, Csrp1, Rhoa, Slc38a2, Mknk1, Clic4, Hacd1, Rgs5, Polr2f, RGD1564906, Akt2, Penk,
Timm13, Ucp2, Hspa5, Scp2, Acsl1, Ctbp1, Nlgn2, Vegfb, Gipc2, Rtl8a, Vamp4, Pnrc1, Rangrf, Guk1, Tgm2, Ldhal1, Chchd3, Tln2, Gstp1, Rpl23, Cdkn1a, Vim, Tfrc, Tpm1, Rpl10,
Eci3, Mettl3, Fzd5, Plaa, Pgam1, Ppp2r1b, Tle5

Gene set: Candesartan-1300 mg/kg in CMC-Rat-Heart-1d
